Organism: Homo sapiens
Source: Enrichr library RNAseq Automatic GEO Signatures Human
Set type: genes differentially expressed between conditions of a GEO RNA-seq study

Up-regulated or higher (250):
NUP85, RP11-419C5.2, RP11-215P8.1, FTH1P5, BTAF1, RP11-32B5.1, CDCA3, HSP90AB6P, TEN1-CDK3, OTUD3, KASH5, AHSA2P, GAPDHP44, LDHAP7, EEF1A1P7, RP11-296A18.5, NSMCE4A, ACTG1P21, CCDC14, RP11-543E8.2, MIGA2, RP11-672L10.5, KRT8P4, RPS4XP6, MTRNR2L13,
SLC26A6, IP6K2, AP000347.2, RPLP0P6, RP11-168J18.6, SRSF6, NSUN5P1, HYLS1, ZNF692, UQCC1, TRIM25, RP11-512F24.1, RPS23P7, MNMIP1, RPL24P4, RPL10L, PKMP1, GAPDHP63, TUBAP2, CLUHP3, SFXN4, PDIA3P1, PABPC1L, HSPA1L, PDXDC2P,
WDR97, RP11-451J24.1, MASP2, CTC-281F24.3, GOLGA8B, GPX1P1, RP11-356M20.1, ZNF276, ZRANB2, MAT2A, HNRNPKP1, FAM156A, PKLR, RPL5P29, MT-ND6, TROAP, OGFOD2, RP11-39C10.1, ENOSF1, AC108039.1, ZNF572, RRP1, RP1-182O16.1, AC113404.1, METTL17,
HLA-DRB8, LGMNP1, RP11-388B24.4, AC005795.1, RP4-803A2.1, MST1P2, RPS3AP22, EEF1A1P10, RP11-92C4.4, AC007040.11, SERPINH1P1, STAG3L5P, RP11-166J22.1, RPL3P2, FTH1P2, ATP5F1BP1, ACTBL2, FSD2, RP1-146I3.1, HSP90AA6P, ALKBH6, RP11-1212A22.4, HSP90B2P, ACAD11, NACA3P,
RP11-347C18.1, PI4KAP2, EDRF1, NANP, RP11-567G24.1, RPLP1P11, RP11-305L7.5, LRRC39, RP11-1036E20.7, ZNF512B, HSPA8P14, RP11-22B23.2, EIF4A1P10, RPS8P3, RPL4P3, RP6-218J18.2, RP5-837J1.1, RPL18P13, UBBP4, MT-ND5, PEBP1P2, PRPF39, RPSAP28, KB-1205A7.1, RP11-204K16.1,
PICK1, CYP2D7, RP11-109P14.8, RP11-615I2.3, DDX12P, EEF1A1P15, MROH1, COX6CP10, RPL4P4, AC109631.1, AC064850.4, MTND5P10, AF131215.1, ACTBP11, ENGASE, GNRH1, SS18L1, PTMAP2, CTB-85P21.1, IZUMO4, RP11-538P18.1, GNAI2P1, TRMU, PGK1P2, AC006445.6,
RP11-762H8.2, CLIC1P1, LUC7L3, CDK5RAP1, DDX55, CDK3, UCKL1, TMED10P1, GDF9, RP3-486I3.4, CCNL2, MT-ND1, EEF1A1P27, WASH6P, CTC-398G3.2, RP11-641C17.1, SRSF2, FAM193B, RP11-334L9.1, PKMP2, NPIPA1, MTRNR2L11, SRSF5, PPFIA4, RP11-551L14.8,
RPSAP11, WASH2P, CAP1P2, HAL, ANP32BP3, DIDO1, RP11-206L10.2, SNRNP70, RPL7P5, RGL4, HSF4, RPS17P2, POTEKP, PGAM1P2, NPIPB15, CCDC150, RPSAP53, COX5BP1, RP11-369G6.2, RPL19P14, GTF2IP20, EEF1B2P2, GAPDHS, ACTG1P17, LPIN3,
RAP1BP1, BTF3P9, HINT1P2, WASH5P, TUBGCP6, AC099535.4, LA16C-3G11.7, CCT5P1, MT-CO1, MAPK8IP3, NAA40, TTC14, CTD-2061E19.1, ANKZF1, ACAP3, RP3-406A7.1, RP11-307I14.2, EEF1A1P12, RPL7P11, EEF1A1P5, RP11-364L4.1, JRK, RNPC3, RPS15AP25, CSAD,
EIF4BP7, RP11-5A19.5, HSP90AB3P, RP11-697N18.1, ACTG1P9, RP11-759L5.2, GOLGA2P11, RPL36AP6, GPR75, SHC1P1, EEF1A1P17, MATCAP1, VARS2, RP11-343B5.1, AC104076.2, NPM1P8, TEPSIN, MSNP1, ADRM1, RP4-570O12.2, EEF1A1P38, MTRNR2L1, UBBP1, EIF4A1P6, OFD1

Down-regulated or lower (250):
MS4A14, IGLV3-10, GIMAP7, CCR8, VCAM1, CD300A, MMRN1, TRPV2, IGLL5, CH17-60O17.7, IGHV4-28, CCR1, CD28, IGLV2-8, SIGLEC1, CD52, RUBCNL, PRF1, PIK3R6, FCGR3B, IGHV3-15, MS4A7, GIMAP8, GIPC3, VAT1L,
LRRC32, ACVRL1, FPR1, CD5, IGLV3-19, CD69, RGS1, MYCT1, JCHAIN, EVI2A, PDGFRB, IGLV2-18, GIMAP1, HTR1F, CMKLR1, CCL21, GIMAP5, IGKV2-30, IGHJ5, PTGIR, FAM162B, ADAMTS12, IGKV1-5, SLAMF6, FHL5,
IGHV4-39, TYROBP, IL10RA, SIGLEC12, IGHV5-51, IGKV3D-20, IGLJ2, SIGLEC6, ACKR1, CXCL9, FCER1G, IGLC1, MS4A4A, SIRPG, IGLC2, CCL4, PTPN7, PECAM1, AC141272.1, COL6A3, ADORA3, TPSAB1, C1QB, PTPRC, ADGRA2,
IGHV3-64, ZNF831, TMEM119, MSR1, HBA2, SLAMF1, IGHV3-23, TIFAB, IGLV1-40, TMEM204, IGHJ3, IGHV1-46, PTGIS, PPP1R16B, IGHA2, IGHV1-58, CD84, IGKV4-1, IGHV4-34, INSYN2B, IGLV2-23, IGHV4-59, LILRB5, DOK2, SLC6A1,
EMILIN1, WIPF1, RGS5, DDR2, CD93, IGHV3-62, FCGR3A, ESM1, P2RX1, IGLV3-1, SIGLEC7, IGKC, TASL, PLPPR4, TRBC2, NID2, IGKV3-20, FLT1, ADGRL4, KIAA1755, IGLV2-11, GZMA, HAVCR2, IGHV3-13, DCN,
IGLV7-46, TRBC1, IGHV3-7, TMEM273, LCP2, CD2, IGHJ4, IGLV3-25, IGKV3-15, IGKV1-16, COL10A1, IGLV10-54, F13A1, C1QC, SERPING1, TRBV20-1, IGKV2D-28, TIGIT, LY86, PDE1A, MPEG1, TMEM176B, GZMH, TRAC, IGHM,
IGHG3, CD300C, GIMAP4, IGHGP, PLN, TBX5, CCL13, SFRP4, IGHV3-48, GPR4, LILRB2, GPR174, ACSM5, FBXL7, C1QA, RNASE6, CSF2RB, ANGPT2, ADAMDEC1, LYZ, IGHV3-49, IGLV7-43, GZMK, IGHA1, CD48,
COX4I2, JAML, IGLV6-57, AC018755.18, IGHV2-5, FPR3, CEACAM21, SASH3, GAS7, IGHG1, IGHV3-30, IGHG2, CD1D, IGLV9-49, IGLV3-21, CCL3, NKG7, IGHV3-66, NTM, SIT1, IGKV1-27, ITGA4, TNFRSF4, LZTS1, IGLV1-44,
CD33, APOC4-APOC2, IGHV3-41, SH2D1A, IGKV1-33, GPR65, IGHV3-43, ENTPD1, CD79B, LILRB4, IGHV1-3, P2RY13, IGHV4-4, CD8A, PLVAP, TMIGD3, OLFML1, IGHV3-11, IGKV2-28, ICOS, IGLC3, KCNA3, SLCO2B1, CPA3, PABPC5,
IGHV1-24, ADA2, ECM2, LAPTM5, CLEC14A, SDS, RASAL3, MNDA, CD247, IGHV1-18, SLA, BIN2, ITGAX, CD80, IGLV3-9, CD300LF, CLEC10A, PREX2, CCL14, RGS18, IGHV3-74, ITGAL, IL21R, IGHV3-33, IGKV3D-11

Gene list: Models Non-Small Evaluating Sensitivity GSE130160 1
Study: GSE130160
